Organism: Homo sapiens
Source: DSigDB
Evidence: expression signature from Connectivity Map microarrays

Up in HL60 cells (2):
- RPL38 (ribosomal protein L38)
- RPL37A (ribosomal protein L37a)

Up in MCF7 cells (1):
- IFIT1 (interferon induced protein with tetratricopeptide repeats 1)

Compound: tubocurarine chloride
